C1orf56
Homo sapiens, CM4AI KOLF21J CRISPRi Gene Perturbation Atlas, Harmonizome

Up-regulated genes (279):
RNASEH1, ZNF83, OR2A25, AHSG, TACR2, CAT, EAF2, LRRK2, ANKZF1, TNFRSF6B, IMPG1, MS4A13, PAGE4, OIT3, NPIPB12, GUCA1A, PLN, PDGFD, CLASRP, PLAAT2, TAS2R19, EDN3, ABCG5, OR56A1, SLC2A10,
CD80, TMEM276-ZFTRAF1, PNMA5, PLIN1, OR11A1, FBLN7, TCP11, ZMYND10, GTSF1, NAPSA, ANXA8, HCRT, TPPP, ZC3H10, SCGB3A1, ZMYND12, DKK1, CA1, ACKR3, HCRTR2, C2orf78, OR13G1, ASB9, ERMN, SLC6A17,
LTBP2, PRPF31, THSD4, ZNF786, PTP4A1, UNC13C, PTH, DEFB107B, VWA5B1, SPINK13, WDR76, SAA4, TRPC7, DRD4, FSHR, NKX6-3, MINAR2, GLRA3, PAG1, LOC124906010, MDGA2, AWAT1, TSPAN9, ANP32E, SETD1A,
FAM50B, CHRFAM7A, OR51B5, PAX3, HEATR9, GPT, EXT2, MSANTD1, C1QL3, GRID2, LGSN, TRPM2, CCDC166, ELMO1, TMIGD2, COX7B2, AKAP1, PCDHGB2, TMEM31, LANCL3, CES4A, OR51I2, FBXL8, RRAD, PMFBP1,
RAB11FIP5, ACTL8, WDFY4, LDHAL6A, SEPTIN10, TRIM75, ANKRD34A, LAMTOR3, VSIR, SLC5A9, RNF169, RTTN, MYH6, TCIM, CMPK2, NR6A1, CNTF, ECM1, TAS2R10, CPA2, ZNG1F, ADRA2A, MIB1, KATNAL2, CCL27,
HACL1, OR9A4, LRRC71, ADH1A, CHRD, LCT, PAX2, SERPINC1, AVEN, GLYATL1B, PUM2, NSL1, ZNF202, GGA3, SLC9C2, TSSK1B, EXTL1, GMFG, FGF23, CUEDC2, ADAM17, L3MBTL4, CBFA2T3, ALKBH3, TYR,
RNASE10, FCGR3A, PRDM16, DEFB1, MIP, EGLN1, SPATS1, ESPNL, GREP1, BDKRB2, CST4, TLK1, SLC28A1, DCAF4L1, DAPL1, PNPLA1, STC2, SCN2B, EBI3, SYCP1, CLTCL1, MAGED4, TBX10, CYP2A6, SPAG8,
PON2, RNF167, AAK1, IL1R2, HSPA1A, TRIM67, OR12D2, S100B, ANKRD30B, ANKRD2, UCP3, CRYBA4, KIAA1671, SLC30A1, ZNF534, SYTL4, PJA1, ZNF843, LYVE1, MYL10, PADI1, ZAR1L, MICU3, ABHD14B, NNT,
ZNF575, C2CD4B, ZNF804A, ODAPH, CAPN9, LRRC43, MS4A6E, MYF6, ARID1B, NHLH1, USP26, PCDHB10, GADD45G, TSPAN8, NKX3-1, OPRM1, CRTC3, MAP3K5, MARCHF4, LMOD3, PRDM13, RHOXF2B, OR52K1, KCNN3, ERI1,
TLR6, PRR29, LHX2, ADAMTSL5, SERPINA11, RHOT1, CLTA, TAS2R13, SDSL, RLBP1, CCDC154, H2AC15, UBE2L3, CD79A, BTBD16, TMEM235, TACSTD2, ZIC3, XK, PPEF2, EOGT, MAB21L1, AMBP, GYS2, ITIH3,
HRH1, XPO5, ARGFX, PCDHAC1, PIWIL1, IZUMO3, NECTIN4, BMP2K, ITSN1, ALDH8A1, ADAM11, LRRC3, RERGL, PSTPIP1, KCND3, ZNF703, BGN, RNF185, ANKRD65, H2BC1, ITGB7, CHCT1, KLHL30, LRG1, TCTN1,
CREBBP, TBPL2, FGF6, PTPN18
